# droxidopa

Organism: Homo sapiens
Source: Harmonizome dataset LINCS L1000 CMAP Chemical Perturbation Consensus Signatures
Set type: small molecule perturbation
Association: gene-small molecule associations by differential expression of gene following small molecule perturbation
Measurement: gene expression by L1000 assay

A serine derivative that is L-serine substituted at the beta-position by a 3,4-dihydroxyphenyl group. A prodrug for noradrenalone, it is used for treatment of neurogenic orthostatic hypotension (Chemical Entities of Biological Interest Ontology, CHEBI_31524)

Increased expression (1):
- STAP2 (signal transducing adaptor family member 2)

Decreased expression (1):
IKZF1
